Gene list: AZD-8055_HOP62
Species: Homo sapiens
Database: Harmonizome dataset Tahoe Therapeutics Tahoe 100M Perturbation Atlas
Description: AZD-8055 perturbation in HOP62 cell line (Tahoe Therapeutics)
Set type: drug perturbation
Association: gene-drug perturbation associations by differential expression of gene following drug perturbation
Measurement: gene expression by RNA-seq

Increased expression (100):
HMGA2 VIM KCNMA1 PLOD2 TRIO EXT1 TPT1 GBE1 ANKRD28 ZBTB20 NAV2 NAV1 COL5A1 LHFPL2 AHNAK FNIP1 RAI14 SQSTM1 AKAP12 RPS6 CDH13 DST IGF1R SIPA1L1 ITPR1
GOLGB1 BACE2 ABL2 EIF1 PCBP3 RPL12 RPS8 ACTG1 SLC25A37 CD44 MT1E MAGI2 RND3 DOCK5 MYOF HERC4 NDRG1 PLEC ATP2B1 EMP1 LRRFIP1 LRMDA SUPT3H BBS9 ATXN1
MACF1 PHF3 CTSB RPL31 NPM1 IMMP2L TNS1 MYO9A RPL9 NFATC2 HLA-E SLIT2 BPTF TNS3 SFTPA2 EEF2 VEGFA HSPA8 ABCA1 CRIM1 AEBP2 INHBA CUX1 ANTXR1 RPL37A
N4BP2L2 RPS3 RPL26 RPL23 PALLD AGAP1 RPL19 MMP12 KYNU INTS6 RPS2 ATRX DENND5B VPS13B RPL37 PODXL ENO2 FOXP1 RPL11 MBD5 ERC1 NALF1 LAMC1 CD55 FAM107B

Decreased expression (100):
- GAPDH (glyceraldehyde-3-phosphate dehydrogenase)
- SERPINE1 (serpin family E member 1)
- FN1 (fibronectin 1)
- ELL2 (elongation factor for RNA polymerase II 2)
- TMSB10 (thymosin beta 10)
- SPARC (secreted protein acidic and cysteine rich)
- PTMA (prothymosin alpha)
- TOP2A (DNA topoisomerase II alpha)
- SIPA1L3 (signal induced proliferation associated 1 like 3)
- MAP4K4 (mitogen-activated protein kinase kinase kinase kinase 4)
- EGR1 (early growth response 1)
- RRM2 (ribonucleotide reductase regulatory subunit M2)
- IGFBP3 (insulin like growth factor binding protein 3)
- RTN4 (reticulon 4)
- KPNA4 (karyopherin subunit alpha 4)
- IGF2 (insulin like growth factor 2)
- ITGB1 (integrin subunit beta 1)
- GLIS3 (GLIS family zinc finger 3)
- PGK1 (phosphoglycerate kinase 1)
- NECTIN2 (nectin cell adhesion molecule 2)
- P4HB (prolyl 4-hydroxylase subunit beta)
- SMC4 (structural maintenance of chromosomes 4)
- CENPF (centromere protein F)
- TENM2 (teneurin transmembrane protein 2)
- MAP1B (microtubule associated protein 1B)
- PKM (pyruvate kinase M1/2)
- RFX8 (regulatory factor X8)
- UBA6 (ubiquitin like modifier activating enzyme 6)
- PLAUR (plasminogen activator, urokinase receptor)
- HSP90AA1 (heat shock protein 90 alpha family class A member 1)
- WDR45B (WD repeat domain 45B)
- CALM1 (calmodulin 1)
- ARPC2 (actin related protein 2/3 complex subunit 2)
- TPX2 (TPX2 microtubule nucleation factor)
- NUCKS1 (nuclear casein kinase and cyclin dependent kinase substrate 1)
- DCBLD2 (discoidin, CUB and LCCL domain containing 2)
- FAM13A (family with sequence similarity 13 member A)
- PDIA3 (protein disulfide isomerase family A member 3)
- HSP90AB1 (heat shock protein 90 alpha family class B member 1)
- APBB2 (amyloid beta precursor protein binding family B member 2)
- NAMPT (nicotinamide phosphoribosyltransferase)
- NUP58 (nucleoporin 58)
- PDIA6 (protein disulfide isomerase family A member 6)
- USP3 (ubiquitin specific peptidase 3)
- SPAG9 (sperm associated antigen 9)
- CCND1 (cyclin D1)
- POTEF (POTE ankyrin domain family member F)
- MSN (moesin)
- ACTN4 (actinin alpha 4)
- TGFBI (transforming growth factor beta induced)
- MKI67 (marker of proliferation Ki-67)
- PTPN12 (protein tyrosine phosphatase non-receptor type 12)
- YBX1 (Y-box binding protein 1)
- CLIC4 (CLIC family member 4)
- SPRED2 (sprouty related EVH1 domain containing 2)
- ZFAND3 (zinc finger AN1-type containing 3)
- MIS18BP1 (MIS18 binding protein 1)
- DIAPH3 (diaphanous related formin 3)
- RNF145 (ring finger protein 145)
- ANLN (anillin, actin binding protein)
- PTPN14 (protein tyrosine phosphatase non-receptor type 14)
- RRBP1 (ribosome binding protein 1)
- LDHA (lactate dehydrogenase A)
- TUBB6 (tubulin beta 6 class V)
- UBR5 (ubiquitin protein ligase E3 component n-recognin 5)
- PSMD14 (proteasome 26S subunit, non-ATPase 14)
- LOC112694756 (uncharaterized LOC112694756)
- HSPA5 (heat shock protein family A (Hsp70) member 5)
- SPRED1 (sprouty related EVH1 domain containing 1)
- COL1A1 (collagen type I alpha 1 chain)
- SGO2 (shugoshin 2)
- DNMBP (dynamin binding protein)
- PSME4 (proteasome activator subunit 4)
- SEC24A (SEC24 homolog A, COPII component)
- CALU (calumenin)
- CENPE (centromere protein E)
- ACTR2 (actin related protein 2)
- XPO1 (exportin 1)
- RASSF8 (Ras association domain family member 8)
- HJURP (Holliday junction recognition protein)
- YES1 (YES proto-oncogene 1, Src family tyrosine kinase)
- UACA (uveal autoantigen with coiled-coil domains and ankyrin repeats)
- SETD5 (SET domain containing 5)
- CKAP5 (cytoskeleton associated protein 5)
- VASP (vasodilator stimulated phosphoprotein)
- NGLY1 (N-glycanase 1)
- SUCO (SUN domain containing ossification factor)
- DLG1 (discs large MAGUK scaffold protein 1)
- FOSL1 (FOS like 1, AP-1 transcription factor subunit)
- SEPTIN7 (septin 7)
- ACTN1 (actinin alpha 1)
- PHLDA1 (pleckstrin homology like domain family A member 1)
- RNMT (RNA guanine-7 methyltransferase)
- TEAD1 (TEA domain transcription factor 1)
- LCORL (ligand dependent nuclear receptor corepressor like)
- ENPP1 (ectonucleotide pyrophosphatase/phosphodiesterase 1)
- TGFBR2 (transforming growth factor beta receptor 2)
- TNIP1 (TNFAIP3 interacting protein 1)
- TIMP1 (TIMP metallopeptidase inhibitor 1)
- TM9SF3 (transmembrane 9 superfamily member 3)
